Organism: Homo sapiens
Source: Harmonizome dataset LINCS L1000 CMAP Signatures of Differentially Expressed Genes for Small Molecules
Set type: small molecule perturbation
Association: gene-small molecule associations by differential expression of gene following small molecule perturbation
Measurement: gene expression by L1000 assay

Increased expression (106):
- 1060P11.3
- ABCA1 (ATP binding cassette subfamily A member 1)
- ACBD3 (acyl-CoA binding domain containing 3)
- ADM (adrenomedullin)
- ANKRD12 (ankyrin repeat domain 12)
- APOBEC3B (apolipoprotein B mRNA editing enzyme catalytic subunit 3B)
- AREG (amphiregulin)
- ASNS (asparagine synthetase (glutamine-hydrolyzing))
- ATF3 (activating transcription factor 3)
- ATF4 (activating transcription factor 4)
- BAD (BCL2 associated agonist of cell death)
- BCL2A1 (BCL2 related protein A1)
- BCL3 (BCL3 transcription coactivator)
- BEX3 (brain expressed X-linked 3)
- BIRC3 (baculoviral IAP repeat containing 3)
- BSG (basigin (Ok blood group))
- CARS1 (cysteinyl-tRNA synthetase 1)
- CAST (calpastatin)
- CCL20 (C-C motif chemokine ligand 20)
- CDKN1A (cyclin dependent kinase inhibitor 1A)
- CXCL2 (C-X-C motif chemokine ligand 2)
- CXCL3 (C-X-C motif chemokine ligand 3)
- CXCL8 (C-X-C motif chemokine ligand 8)
- CYP51A1 (cytochrome P450 family 51 subfamily A member 1)
- DDIT3 (DNA damage inducible transcript 3)
- DNAJB9 (DnaJ heat shock protein family (Hsp40) member B9)
- DRAM1 (DNA damage regulated autophagy modulator 1)
- DUSP5 (dual specificity phosphatase 5)
- EHD1 (EH domain containing 1)
- ENO2 (enolase 2)
- ETS1 (ETS proto-oncogene 1, transcription factor)
- FBN2 (fibrillin 2)
- FNDC3B (fibronectin type III domain containing 3B)
- FOXO3 (forkhead box O3)
- FSD1 (fibronectin type III and SPRY domain containing 1)
- GADD45B (growth arrest and DNA damage inducible beta)
- GNPDA1 (glucosamine-6-phosphate deaminase 1)
- HERPUD1 (homocysteine inducible ER protein with ubiquitin like domain 1)
- HMGCS1 (3-hydroxy-3-methylglutaryl-CoA synthase 1)
- HMOX1 (heme oxygenase 1)
- HOOK2 (hook microtubule tethering protein 2)
- HSPA13 (heat shock protein family A (Hsp70) member 13)
- ICAM1 (intercellular adhesion molecule 1)
- IFI27 (interferon alpha inducible protein 27)
- IL1A (interleukin 1 alpha)
- IL32 (interleukin 32)
- IRF1 (interferon regulatory factor 1)
- ISG20 (interferon stimulated exonuclease gene 20)
- ITPR3 (inositol 1,4,5-trisphosphate receptor type 3)
- JUNB (JunB proto-oncogene, AP-1 transcription factor subunit)
- KCTD5 (potassium channel tetramerization domain containing 5)
- KLF10 (KLF transcription factor 10)
- KYNU (kynureninase)
- LDLR (low density lipoprotein receptor)
- LIF (LIF interleukin 6 family cytokine)
- MAFF (MAF bZIP transcription factor F)
- MAGEA3 (MAGE family member A3)
- MAGEA6 (MAGE family member A6)
- MAPK6 (mitogen-activated protein kinase 6)
- MCL1 (MCL1 apoptosis regulator, BCL2 family member)
- MGLL (monoglyceride lipase)
- MIR22HG (MIR22 host gene)
- MKNK2 (MAPK interacting serine/threonine kinase 2)
- MKRN1 (makorin ring finger protein 1)
- NEDD4L (NEDD4 like E3 ubiquitin protein ligase)
- NFIL3 (nuclear factor, interleukin 3 regulated)
- NFKB2 (nuclear factor kappa B subunit 2)
- NFKBIA (NFKB inhibitor alpha)
- NFKBIE (NFKB inhibitor epsilon)
- NPC1 (NPC intracellular cholesterol transporter 1)
- NR1D2 (nuclear receptor subfamily 1 group D member 2)
- OPTN (optineurin)
- PCK2 (phosphoenolpyruvate carboxykinase 2, mitochondrial)
- PLAUR (plasminogen activator, urokinase receptor)
- RAB5A (RAB5A, member RAS oncogene family)
- RAB6A (RAB6A, member RAS oncogene family)
- RAD23B (RAD23 nucleotide excision repair protein B)
- RBM47 (RNA binding motif protein 47)
- RELB (RELB proto-oncogene, NF-kB subunit)
- RIOK3 (RIO kinase 3)
- RIPK2 (receptor interacting serine/threonine kinase 2)
- RNMT (RNA guanine-7 methyltransferase)
- SEL1L3 (SEL1L family member 3)
- SELE (selectin E)
- SERPINB2 (serpin family B member 2)
- SLC16A3 (solute carrier family 16 member 3)
- SMAD3 (SMAD family member 3)
- SOD2 (superoxide dismutase 2)
- SPAG9 (sperm associated antigen 9)
- SPINK1 (serine peptidase inhibitor Kazal type 1)
- SPRED2 (sprouty related EVH1 domain containing 2)
- STC2 (stanniocalcin 2)
- TAGLN2 (transgelin 2)
- TKTL1 (transketolase like 1)
- TNFAIP2 (TNF alpha induced protein 2)
- TNFAIP3 (TNF alpha induced protein 3)
- TNFRSF10B (TNF receptor superfamily member 10b)
- TNIP1 (TNFAIP3 interacting protein 1)
- TRIB3 (tribbles pseudokinase 3)
- TRIM2 (tripartite motif containing 2)
- TUFT1 (tuftelin 1)
- TXNIP (thioredoxin interacting protein)
- UBE2H (ubiquitin conjugating enzyme E2 H)
- UPP1 (uridine phosphorylase 1)
- VEGFA (vascular endothelial growth factor A)
- ZC3H12A (zinc finger CCCH-type containing 12A)

Decreased expression (67):
A2M, AEBP1, AKR1B1, ALDH1A1, ALDH3A1, ASRGL1, BCL11A, BGN, CD200, CDC25A, CELSR2, CLDN10, CRABP2, CRISP3, CTNND1, EFNB2, ELAC2, ESR1, GAS1, H1-2, H2AX, HEPH, HNRNPAB, HSPA1A, HSPG2,
IFI16, IGFBP2, IKZF1, ITM2A, KLK6, KLK7, KLK8, KRT14, KRT6A, LCN2, LY6E, MCM3, MEIS2, MNDA, MSH6, MYB, NPIPB3, NPTX2, OLFM4, PCP4, PI3, PIK3R1, PRKDC, PUF60, RBP1,
RGS1, RGS2, RGS4, S100A8, SCAND1, SERPINB3, SLPI, SPON1, SRSF7, SST, STEAP1, TACSTD2, TCF4, TCN1, TRIB2, WT1, ZNF185

Set: BRD-A08003242_RHODOMYRTOXIN B_HCC515_6.0_h_10.0_um
